Screen: Cell-essential genes in HOP-62
Species: Homo sapiens
Database: BioGRID ORCS
Description: Genes with a Scaled Bayesian Factor (BF) greater than 0 were identified as fitness genes (hits) for this cell line in this CRISPR screen. The modified BAGEL analysis computed gene-level BFs by the sgRNAs by averaging them instead of summing them. A 5% FDR threshold was used.
Cells: HOP-62 (Non-Small Cell Lung Adenocarcinoma Cell Line)
Setup: Timecourse, 14 Days
Phenotype: cell proliferation
Library: Human CRISPR Library v.1.1 (CRISPRn, knockout, Cas9)
Format: Pool, negative selection
Genes scored: 17995
Analysis: BAGEL
Hit criterion: Score.1 (Bayes Factor) > 0.0
Study: Behan FM (2019), PMID 30971826

Hits (976):
YARS1 WEE1 UPF2 THOC2 SRSF3 SRP54 SNRPG SNRPF SNRPE SNRPA1 SMU1 SF3B5 SF3B6 SF3A3 SBDS SARS1 RPS4X RPS3 RPS28 RPS15 RPS14 RPS12 RPL6 RPL5 RPL34
RPL30 RPL21 RPL18A RPL17 RPL15 RPL13 RPL11 RGPD6 RAN PUF60 PSMB3 PSMA6 PSMA3 PRPF38A PPWD1 PPIL2 POLR2K POLR2B POLR2A POLD1 PLK1 PLGLB2 SNU13 NARS1 MAD2L1
HSPE1 HSPD1 FAM86B1 ERH EIF4A3 EEF1A1 DDX56 DARS1 CSE1L CDK7 CDC27 CDC16 CCT6A CCT4 BCL2L2-PABPN1 BANF1 AURKB EIF3A RPS11 PRELID3B RPS23 MED6 GTF2B EIF1AX WDR33
RPL36 RPS20 PSMA2 FBXO42 PSMB6 KIF11 RPL23 CDK1 CTDP1 RPA1 RIOK2 GSPT1 KAT8 MED11 SPC24 CCT8 TRAPPC3 UBE2M RPL3 HNRNPK MED20 RPL10A RPL12 EIF3F FBXO5
ACTR10 RPS21 GTPBP4 PHB1 GGPS1 SRP19 PSMC6 RBM17 CHMP2A CDC7 MAK16 USP39 UBL5 QARS1 ORC6 POLR3B RACK1 TCP1 PSMA1 PRPF19 RPS8 RPL8 ABCE1 LSM7 LSM5
WDR3 PRIM1 KIN CHMP4B DTL RARS1 SNRPD3 ABCB7 PPAN DYNC1I2 PHB2 ACTL6A VCP NRF1 POLR2D CWC22 NUBP1 RPS15A RPL27A PCNA NUTF2 COPB2 CENPK VPS25 GINS1
POLR2H PSMA7 ISCU XRCC6 SNRPD1 SMC3 CKAP5 DHDDS PSMD12 RSL24D1 SEC61A1 DAD1 POLR2G RIOK1 RBMX SPC25 SART3 NUDT21 DDB1 NEDD8 PRELID1 XAB2 PSMB5 BUD23 CCT3
PSMA5 RPAP1 POLR2F POLR3A RPA3 CPSF3 LARS1 RRM1 EIF3G RPL37A UBE2I CDC42 TRMT112 LSM3 EEF2 UBA52 SACM1L COPB1 EIF3B ANAPC10 DUT YJU2 PNN SF3B3 MPHOSPH10
CRNKL1 KNL1 SRSF2 LSM2 HAUS1 NCBP2 RAD51 ARIH1 PCYT1A AQR CCNH SCFD1 TP53RK FAU RPL26 TOP2A RPL7 PRPF4 RPL7A FARSB YKT6 ATP6V1B2 LONP1 HNRNPL ATL2
SPOUT1 DDX47 NAA50 ALDOA RPL19 INTS11 GPN2 MED31 SRSF1 TXNL4A GTF2E1 HARS1 POLR2E SCD POLR2C PRPF8 MCM2 HNRNPC NUP133 LSM4 SKA1 AK6 CCNA2 SF3B2 NSF
PSMB2 ANAPC1 DBR1 RBX1 WDR43 UBA1 RPLP2 RPF2 EXOSC9 RAD21 INTS9 SPCS2 SKP1 GNL3 NUF2 CDK9 CDC123 VIRMA RPL38 RPA2 H2BC7 POLR1F SAP30BP MCM7 NOP16
RPL14 NAA38 RSL1D1 NUP160 TUT1 RPS7 RPS19 RPL31 ATP5F1D COPA MFAP1 HEATR1 XPO1 RPL23A PRMT1 ATP5F1A DKC1 HMGCS1 SOD1 U2AF2 SNRPD2 SNAPC1 ECD POLR3K MOB4
KARS1 TIMM13 ATP6V1E1 SNRNP200 NDUFC2-KCTD14 WDR82 POLD3 U2AF1 NAPA IMP3 CHEK1 PPP1R11 SF3B4 IGBP1 NVL GPN1 CIAO3 POLE2 NPLOC4 SF1 SSU72 GPKOW ATP6V1A RPS5 RPL35A
PPP1CB RBM25 UBTF DHX9 ITGAV SDAD1 DNAJA3 ZNG1C PAM16 LYRM4 RPL32 RTF2 PSMB4 EIF3I TARDBP SF3A1 AARS1 SDE2 TXN PRAMEF6 PRPF40A BIRC5 POLA2 EIF2S1 UBE2N
RPS27A RFC5 ATP6V0C CLP1 TOP1 EIF2B2 SRSF7 NUP93 GARS1 RPL18 CHAF1A FIP1L1 WARS1 CINP TTC27 CRCP RPL4 SEC61G SUPT16H PSMD6 RBBP6 RUVBL1 MCM5 RPLP0 TICRR
NUDT4 FDX2 RPS16 PSMG4 EFTUD2 PPP1R12A PRKRIP1 SLU7 KIF23 ZNHIT2 COPS2 BUB3 TIMM9 NUCLEOLIN SRBD1 POLR2L DDX20 SKIC8 MED28 HAUS3 CARS1 ABCF1 SGO1 RRM2 KIF18A
RPL36A DDX18 EEF1G WDR77 SNRPB2 POLR3F ALG14 CFAP298 RUVBL2 POLR1B KRAS NIFK GGTLC2 TONSL RRN3 NOP56 GABPA CHAF1B COPZ1 SF3B1 VARS1 BNIP1 RANGAP1 YBX1 PCID2
RCC1 RABGGTB NOL10 RPS18 PPP2R1A BNIP3 NCBP1 RPS24 VPS28 KRTAP5-10 DDX54 COX19 RPL22 FAM133B COPS5 RCL1 PSMD1 NSL1 RPS13 PSMC3 EIF2B4 CPSF2 PSMA4 HMGN2 MED17
WDR1 NPIPA5 POP5 EIF2B3 PHGR1 IFNA21 PFDN2 TSLIG3B EIF3CL TUBG1 SUPT5H EIF3C SNRNP25 LTO1 EIF3D H3-4 TUBB CENPN TARS1 NMD3 EXOSC3 H3C14 ATP5PB CCT2 CACTIN
TMA7 CHMP6 PAK1IP1 PGGT1B TSLIG1 UTP11 NEDD1 STEEP1 RPL13A RBMX2 TOPBP1 SCAP ESPL1 H2BC4 RNMT TFIP11 FCF1 CENPM TSR2 PSMD3 NAT10 RHEB PYROXD1 KPNB1 DHX15
LUC7L3 PSMB7 H2BC15 NACA SLC9B1 H2BC9 BARD1 PSMD11 RBM22 RPS6 MTREX SPCS3 FXN CRLS1 LCE1A KCMF1 PPP1R7 INTS4 CDC20 OPA1 POLR1C GRPEL1 GNL2 NHP2 ANKLE2
PPP2R2A MAT2A GTF2A2 SENP6 SNRPB PMPCA CCNK DCTN5 RBMXL1 CDT1 H3C13 SSB NPM1 RBM18 TRIAP1 PSMD14 RPP38 ANAPC4 RAMAC SSRP1 RNPS1 DDX59 HCFC1 ARMC7 MARS1
PDCD7 SAMM50 PSMC4 ALG11 RBM14 ACTR3 HNRNPH1 CYP3A43 DYNC1H1 RPL35 URI1 DONSON ALG2 EIF4E TOP3A LCE2A PREB SMG6 MBD3L3 ATR ARF4 PPP2CA NSA2 DHX16 SMNDC1
PSMG3 CDC23 MED7 MDN1 DDX5 EIF6 SNAPC4 HAUS6 COPS6 RRP1 RAD17 H2BC3 TBL3 EIF3M YAE1 RPL27 USPL1 SPDL1 RFC4 NELFCD BET1 NOC2L ANKRD36 TIPARP RPAP2
IQCB1 RINT1 NOL12 PSMG2 PWP1 WDR18 IK SRSF11 MIX23 KRTAP9-2 EXOSC2 PTTG1 SNAPC2 CCT5 PPP4C ATP6V1D EIF5 LAS1L RFC3 ARL2 PPP1R8 CTCF CDC40 CCND1 NOP10
PRC1 USP17L5 CENPE MED22 CDC45 DHX8 CSNK1A1 PISD MRTO4 POLR2I ARPC4 UTP20 PSMB1 FCER1A PWP2 ELOB H2AC14 U2SURP RPP40 BRF2 RPSA ARCN1 TIMM44 SNRNP70 TIPIN
SUGP1 ESCO2 CDC73 HAUS7 WDR70 CENPC NIP7 FARSA MTBP BRF1 DEFB129 BCCIP XRCC5 CAPZB SUPT6H PITRM1 TCOF1 COQ4 GINS2 PHAX ELAVL1 NOB1 THOC7 SUGT1 CDC26
WDR75 PIGW GABPB1 RTRAF RPP21 WDHD1 ATP2A2 PMF1 INO80 BUD31 PSMG1 UBB UBE2L3 MED30 LSM6 DHFR2 NOL9 PHF5A ALYREF IFITM3 MRPS5 ATP5PD SYF2 PDCD11 CHERP
KIF4A SMC4 UBE2H SRP9 ATXN10 RPL37 SMC1A DENR TNPO3 MAD2L2 TTK FSAF1 RCOR1 CDC5L TUBA1C AKIRIN2 INTS2 TPR MEPCE ARPP19 DSN1 DDOST MAP3K7 PES1 USP1
FBL SNAPC3 SNRNP35 ZPR1 DHX36 EIF2B5 PCBP2 ISG20L2 MRPL34 POP1 TAF1B RPP14 RBBP5 MCM6 H2AC6 SF3A2 NCAPG UQCRQ ATP6V1G1 TTC19 TAF6 EIF1 RNF113A PPP3CB MED27
UTP6 NDUFB3 ARHGAP11B NUP98 RGS13 RBBP4 LLPH FAM133A NOL6 PFDN6 HMGCR CLSPN DDX41 HSCB HAUS4 RPS2 ZCRB1 LAGE3 TRAPPC8 BUB1B GOLGA6B ZBED11 ZNF285 KDSR EFL1
NUP214 ZNG1A HSPA5 GTF2H1 ATP5F1B ANAPC2 KRTAP9-4 ICE2 DHX37 WTAP ATP6V0D1 ERCC3 GTF3C1 PAPOLA SS18L2 NOPCHAP1 SLC35B1 RBM8A PSMD2 SYS1 MYL12A PRPF38B ERLN TRAPPC2 EMC7
WDR12 CDC6 AATF RRP9 DDX51 DHFR PTK2 GUK1 NCAPG2 BCL2L1 CHMP3 DDX52 UBA5 POLR1H PPIE LIN52 RMP64 RACGAP1 ELL ARL1 SRP68 OGT MAP2K4 TAS2R43 ALG1
SFPQ TRAPPC11 NOP53 ACTG1 RPLP1 CENPW HNRNPM PTMS TRAPPC5 UGT2B15 AAMP CIAO1 AFG2A FBXW11 POMP SAE1 RNPC3 MED10 KANSL2 ARGLU1 EMC1 INTS1 NOMO1 PGAM4 MRPS21
LTV1 ISCA1 HTATSF1 CNTNAP3B RPS25 BCLAF1 PDCD5 ATP5MG CHCHD4 PSMC1 EIF2B1 UFD1 PCF11 NPAT FKBP1A BMS1 RAD1 NUP205 MRPS10 ZCCHC9 SAP18 GPHRB MROH9 ALG1L1P CCT7
TINF2 CEBPZ HEPN1 SEM1 CSTA RNF20 SBNO1 UTP14A SNAPC5 RAD52 MGAT4A MRPS14 LCE1C FAM32A USP37 NDC80 THOC5 DPH3 NDUFAF1 SSX2 EIF1AD ILF2 GEMIN8 NAA10 TAF1A
DSCR4 NAA15 LPGAT1 KRTAP5-7 GRWD1 NUS1 PGBD3 INCENP DAP3 CIAO2B CSTF3 SNW1 H2AC12 RRP7A FRG2C LETM1 DR1 ESF1 INTS7 COX7C PNO1 TUBGCP4 AKR1B15 NRDE2 NAE1
IFNA4 LSG1 NDUFAB1 PRKAG1 HIKESHI MBTPS1 GTF2H2C CFAP47 ATP5PF MCPH1 KRTAP4-11 UTP25 MAGED4B SRRT BCAS2 BTBD7 THAP5 EIF4A1 COPS8 RNGTT EIF2S2 DGCR8 NOP14 TOMM40 PRPF18
ZNF431 USP5 ATP6AP2 TBCA HAUS8 RFT1 CEP290 PPAN-P2RY11 SPDYE1 DDX11 CNOT9 TIMELESS BTAF1 UGT1A5 URB2 MRPS33 MRPL54 EEF1B2 BRD4 SURF6 ZMAT5 NUP155 EXOSC7 MMS19 BOP1
POLD2
